# Methylthiouracil_Hs 766T

Organism: Homo sapiens
Source: Harmonizome dataset Tahoe Therapeutics Tahoe 100M Perturbation Atlas
Set type: drug perturbation
Association: gene-drug perturbation associations by differential expression of gene following drug perturbation
Measurement: gene expression by RNA-seq

Methylthiouracil perturbation in Hs 766T cell line (Tahoe Therapeutics)

Increased expression (100):
- IL1RAPL1 (interleukin 1 receptor accessory protein like 1)
- TIMP3 (TIMP metallopeptidase inhibitor 3)
- CD55 (CD55 molecule (Cromer blood group))
- MTSS1 (MTSS I-BAR domain containing 1)
- LMO7 (LIM domain 7)
- FLNB (filamin B)
- DPYD (dihydropyrimidine dehydrogenase)
- PDE4D (phosphodiesterase 4D)
- NDRG1 (N-myc downstream regulated 1)
- TRIO (trio Rho guanine nucleotide exchange factor)
- PDLIM5 (PDZ and LIM domain 5)
- KCNMA1 (potassium calcium-activated channel subfamily M alpha 1)
- ANXA1 (annexin A1)
- CD44 (CD44 molecule (IN blood group))
- FNDC3B (fibronectin type III domain containing 3B)
- SLC35F3 (solute carrier family 35 member F3)
- EXT1 (exostosin glycosyltransferase 1)
- AKAP13 (A-kinase anchoring protein 13)
- PODXL (podocalyxin like)
- RASAL2 (RAS protein activator like 2)
- RAI14 (retinoic acid induced 14)
- MACF1 (microtubule actin crosslinking factor 1)
- MYOF (myoferlin)
- ALCAM (activated leukocyte cell adhesion molecule)
- NFATC2 (nuclear factor of activated T cells 2)
- SULF1 (sulfatase 1)
- AHNAK (AHNAK nucleoprotein)
- PTK2 (protein tyrosine kinase 2)
- JMJD1C (jumonji domain containing 1C)
- PALM2AKAP2 (PALM2 and AKAP2 fusion)
- MBNL2 (muscleblind like splicing regulator 2)
- EMP1 (epithelial membrane protein 1)
- ITGA6 (integrin subunit alpha 6)
- MSN (moesin)
- DDX60L (DExD/H-box 60 like)
- PSD3 (pleckstrin and Sec7 domain containing 3)
- INTS6 (integrator complex subunit 6)
- EFNA5 (ephrin A5)
- PHLDB2 (pleckstrin homology like domain family B member 2)
- ESYT2 (extended synaptotagmin 2)
- CDK6 (cyclin dependent kinase 6)
- GRB10 (growth factor receptor bound protein 10)
- FN1 (fibronectin 1)
- CDH11 (cadherin 11)
- LDHA (lactate dehydrogenase A)
- ASAP1 (ArfGAP with SH3 domain, ankyrin repeat and PH domain 1)
- LRRFIP1 (LRR binding FLII interacting protein 1)
- MBNL1 (muscleblind like splicing regulator 1)
- HERC4 (HECT and RLD domain containing E3 ubiquitin protein ligase 4)
- RABGAP1L (RAB GTPase activating protein 1 like)
- HIVEP3 (HIVEP zinc finger 3)
- ABI3BP (ABI family member 3 binding protein)
- ZC3HAV1 (zinc finger CCCH-type containing, antiviral 1)
- ANXA2 (annexin A2)
- SLC38A2 (solute carrier family 38 member 2)
- RBM39 (RNA binding motif protein 39)
- ABL2 (ABL proto-oncogene 2, non-receptor tyrosine kinase)
- MECOM (MDS1 and EVI1 complex locus)
- HIVEP2 (HIVEP zinc finger 2)
- FNIP1 (folliculin interacting protein 1)
- MEF2A (myocyte enhancer factor 2A)
- ASPH (aspartate beta-hydroxylase)
- GBE1 (1,4-alpha-glucan branching enzyme 1)
- NAV2 (neuron navigator 2)
- DST (dystonin)
- PICALM (phosphatidylinositol binding clathrin assembly protein)
- PALLD (palladin, cytoskeletal associated protein)
- RCOR1 (REST corepressor 1)
- KLF5 (KLF transcription factor 5)
- PRELID2 (PRELI domain containing 2)
- SULF2 (sulfatase 2)
- TNS3 (tensin 3)
- ADAMTS16 (ADAM metallopeptidase with thrombospondin type 1 motif 16)
- ST3GAL6 (ST3 beta-galactoside alpha-2,3-sialyltransferase 6)
- APLP2 (amyloid beta precursor like protein 2)
- PLS3 (plastin 3)
- UTRN (utrophin)
- SAMD9 (sterile alpha motif domain containing 9)
- GOLGB1 (golgin B1)
- ATP1B1 (ATPase Na+/K+ transporting subunit beta 1)
- DOK5 (docking protein 5)
- IFIT2 (interferon induced protein with tetratricopeptide repeats 2)
- ZEB1 (zinc finger E-box binding homeobox 1)
- ZSWIM6 (zinc finger SWIM-type containing 6)
- LAMC1 (laminin subunit gamma 1)
- SMG1 (SMG1 nonsense mediated mRNA decay associated PI3K related kinase)
- DIAPH1 (diaphanous related formin 1)
- ERO1A (endoplasmic reticulum oxidoreductase 1 alpha)
- TXNIP (thioredoxin interacting protein)
- DOCK5 (dedicator of cytokinesis 5)
- RICTOR (RPTOR independent companion of MTOR complex 2)
- TSC22D1 (TSC22 domain family member 1)
- CAV1 (caveolin 1)
- MAP4K4 (mitogen-activated protein kinase kinase kinase kinase 4)
- CALB1 (calbindin 1)
- PTPN14 (protein tyrosine phosphatase non-receptor type 14)
- AMOTL1 (angiomotin like 1)
- IMMP2L (inner mitochondrial membrane peptidase subunit 2)
- BLCAP (BLCAP apoptosis inducing factor)
- MYH9 (myosin heavy chain 9)

Decreased expression (100):
TMSB10, GAPDH, MT2A, PTMA, RPS21, RPS19, RPS6, RPS3, S100A9, RPLP2, RPLP1, RPL36, S100A2, LOC112694756, IFITM3, RPS8, BCL2L1, CNRIP1, S100A10, LGALS1, RPL23, RPL8, PPDPF, PSMA7, S100A6,
KRT17, RPL11, RPL28, LMNA, MT1X, RPL35A, FTL, RPL35, SH3BGRL3, IFITM1, FOSL1, ID1, RPL37A, RPS27, SF3B2, RPS14, RPL19, RPS2, ATP5F1E, RPL34, ARL6IP1, RPS27A, RPL31, UQCRB, RPS29,
TNFRSF10D, RPL17-C18orf32, LUC7L3, S100A11, CAVIN1, SEC61G, CD99, FSCN1, RPS12, RPS13, WSB1, RPL27A, RPL18, RPL32, RPL12, RPS11, DUSP6, ROMO1, RPL26, PFN1, S100A4, CST3, NUCKS1, RPL38, GUK1,
MARCKS, RPS20, SEMA4B, RACK1, SLC25A5, DHRS3, IER3, NDUFA1, SERF2, RPS25, ALDH3A1, POLR2A, ARPC1B, CYB5R3, COX4I1, GOLGA4, PTPN1, COX6C, UQCRQ, EIF2S2, SEC22A, TOP2A, RPL37, P4HB, RPL7A
